Organism: Homo sapiens
Source: Harmonizome dataset LINCS L1000 CMAP Chemical Perturbation Consensus Signatures
Set type: small molecule perturbation
Association: gene-small molecule associations by differential expression of gene following small molecule perturbation
Measurement: gene expression by L1000 assay

Increased expression (253):
RAD54L2 ZNF3 POLR2J4 MMP16 HGFAC GCKR LPAR2 EGR2 PCDH9 EBLN2 ROPN1B N4BP2L2 DUSP4 KIF24 ACTL8 MRM2 IRF2 ZNF266 AGGF1 ZNF200 KCNJ10 NRN1 GGCT H4C7 ZNF12
PCDHB8 OR11A1 CBX3 NSUN5P1 CDH10 MAGEA11 ZNF768 ZNF701 ARIH2 MST1 CCDC177 IFNW1 NUP42 PIK3R3 PTPRR MC3R BCHE DUS2 VPS54 LONP2 FOLH1B GATAD1 RUNX3 HOXD11 CLSPN
OR7A17 PEPD PIGL INTS15 ETV1 KRTAP2-4 ZNF562 QTRT2 DAPP1 ZNF354A LPA TMOD2 CLUHP3 PVT1 CCT6A VPS4B DMP1 DUSP21 KDM7A OR1E1 EFNB3 TDP2 SLC1A6 ZNF721 ABCC2
ZNF510 LSM8 ETV5 ZNF654 ZNF613 CFAP69 ADGRG2 FBXL7 PRAME LGALS14 MTCL2 C1QL1 CFAP43 RIMS1 CNMD LRRTM4 IPO8 FKBP10 HERC2P3 GOLGA6A CCT6B SLC6A2 TRIM38 LRP12 EFS
CYP4F3 COBL PSMA2 FAABTP MPPED2 SH2B1 APOD MCM3AP GTF2H2B IGFBP1 SMCHD1 RBMX2 ADGRG6 UGT8 IL13RA2 MORC2 CSAD PATJ BRD4 SLC25A5 TNP2 BTN2A1 ADCY1 STC1 DEPDC5
KIRREL1 INSL4 RGS17 GALNT11 RFPL1 RYR3 CEP76 GRM7 USP29 FAM111A POLR3K MAPK8IP3 TLE2 TUT7 ERCC3 COL9A1 MICAL3 TNKS2 BTBD18 GFM1 GSTZ1 PAX4 EYA1 GUCY2F ADGB
CLK2 NDUFA6 ZMYM1 NLGN4X ANKRA2 TM4SF4 THG1L TAOK1 PTGS2 AP4E1 ETFDH CCDC144A ZNF391 HAS2 PANK2 GNMT OR1G1 SYCP2 ZNF500 FBXW12 GTPBP2 VPS39 CCR6 DSTYK GPR173
TRIM33 SLC25A20 BAIAP2L2 KRIT1 ZBBX LCAT TTC17 RTCB TRIM27 SMARCC2 PDE10A DLL3 OR3A3 MLANA PCMTD2 LSM5 BRS3 SOX10 C17orf75 COLEC12 PI15 ICMT DIP2A ZBTB33 NUP50
SAGE1 ELAC2 MAP9 VCPKMT REST THBS3 ZBTB20 ODR4 CEP152 CETN3 COA1 TENM1 ARL4A NTNG1 AKR1D1 H4C1 GHR AUTS2 SPAST ZNF205-AS1 HSD17B1 IFNA1 GPLD1 CDK5RAP1 CTAGE11P
TRAF4 CNTN1 NFIB RFNG SMIM14 TUBAL3 PMAIP1 CRYBB2P1 MAGEC1 KAT6A PCDHA3 GJA5 ULK2 CRYGB POPDC2 ARFIP1 CDH7 NDE1 CABIN1 FKBP14 KIF13A XCR1 BET1 MNS1 AVL9
LRRC49 ATXN7L1 ST8SIA1

Decreased expression (269):
MYL9, DBP, ANO10, PJA1, RENBP, ARL2, WDR1, UAP1L1, QDPR, MYL7, S100A7, MSRB2, STAC, RAP1GDS1, RRAS, FOS, SLC6A13, STIP1, S100A14, HS1BP3, LILRA4, FGF17, TBXA2R, DENND2B, TCTN2,
DEPP1, MILR1, LCN2, MAP7D3, LY6D, PDZK1IP1, SMARCAL1, SPRR2B, PPP3CC, SYT2, DMAC2, ZFPL1, KLF12, KCNQ1, TSR2, CALM3, PIP4K2A, GPI, CDKN2B, CYBA, CLCN1, CNN1, UBE2NL, PTCRA, MAP4,
IFITM3, FBRS, ACTL6B, ASMT, ALPK3, VPS33A, MADCAM1, KRT75, PSG7, CCL11, ABCG4, TP53, UROS, KRT16, SNAI1, LOC100130331, PRDM16, CYBB, USF2, HAND1, CNGB3, SERPINB1, RUVBL2, ERCC2, TNNT2,
CFAP70, PLPBP, WASF1, MZB1, SAE1, APBB1IP, CSDC2, FGF21, PPP2R1A, PRB1, PI3, PAMR1, B3GNT4, MAP2K5, APLP1, BBLN, SELENOW, MTMR14, PPP1R13L, CCDC28B, TNNC1, CHRNB1, HOXA3, TOR4A, RHOBTB1,
JAM3, TPM2, PPM1G, TLN2, CDH6, PIH1D1, TAGLN, CALR, BABAM2, S100A9, RITA1, CD74, CDC42EP2, TBX10, AKIP1, PLAAT2, RAB3IL1, CXCR4, HDAC6, MYH6, ATG7, NDUFS7, NHERF1, ARPC4, OR7C1,
RUSC1, KCNK3, ARMCX1, SCNN1G, COX6A1, HIVEP3, ENTPD2, PHF11, FLT3, ARHGEF28, HTR5A, TAF10, EHD2, HMHB1, TBX2, HLA-A, MYO1C, FES, PADI1, BRMS1, HSPB1, WAS, FTL, KRT6B, PAAF1,
ARF1, RAB3B, TGM2, TRH, CAPNS1, WFDC1, CAMKMT, DHRS3, SPRR1A, MAPK3, GNAO1, GPX1, ACTC1, CNN2, ARMCX4, IL24, OR52A1, TMLHE, SEC61A2, IRAG2, MYOG, APAF1, PITX2, FBXO40, EFEMP1,
SLC5A5, SIPA1L3, MT1E, CCRL2, ACKR2, LAMA3, DES, R3HDM1, ALS2CL, PRKAA2, ZNF175, FAIM2, CD53, THRAP3, DHRS12, RAB38, FARSA, AKAP8L, SPRING1, TSC1, TSPY1, CDK6, HIF3A, GATD3, SCAMP2,
MYL10, HSD17B8, GADD45GIP1, DCAKD, PPP1R15A, NPDC1, FBXL2, FOLR1, ATF6, IFITM2, RNF220, JCHAIN, SERPINB9, GSTP1, GTF2F2, KCNQ1DN, NEFM, MARK4, TEK, ATP8B2, TAC3, PRR34, CUEDC2, CYB5A, VIM,
CASQ2, TADA3, NDUFS8, CISH, PLA2G4C, ATP13A2, IFI30, CDX2, UBE2M, TRIM16, PTMA, HLA-F-AS1, GAST, LILRA2, STMN2, HEG1, SOX15, DNAJA4, MAL, NPC2, RRAS2, ADAMTS8, GPR32, CASR, ADAMTSL3,
PBXIP1, SSNA1, ARHGAP1, PRMT1, NHEJ1, FEV, VEGFB, KAT7, RFTN1, GNG7, CENPO, VAMP3, SIGLEC5, DNAJC1, MECR, PIGR, PGD, GP2, AQP4

Gene list: BRD-K05335635
